A549 DANUSERTIB 1ΜM 72H
Homo sapiens, Enrichr library Sciplex Drug Perturbation Signatures 2025

Set type: genes differentially expressed after treatment with a drug or compound
Resource: https://jaspar.elixir.no/

Up-regulated or higher (500):
AAGAB, ABCA1, ABCC1, ABCC2, ABCC3, ABCC4, ABTB3, ACER2, ACSL4, ACYP2, ADAM17, ADAM9, ADCY9, ADRA1B, AFDN, AKR1B1, AKR1C1, AKT3, ALCAM, ALDH1A1, ALDH3A2, AMIGO2, ANK2, ANK3, ANKRD30A,
ANKRD30BL, ANXA4, ANXA7, APBB2, APP, ARFGEF2, ARHGAP18, ARHGAP24, ARHGAP5, ARHGAP9, ARHGEF28, ARIH1, ARL15, ARRDC3, ARSD, ASXL2, ATOSA, ATP1B1, ATP1B3, B4GALT1, B4GALT5, BAX, BAZ2A, BAZ2B, BCAS3,
BCL2L1, BDP1, BICC1, BICDL1, BMERB1, BMPR1B, BTBD10, C5, CA12, CACNG8, CADM2, CAMK1D, CAPN2, CASK, CCDC91, CCNT2, CCPG1, CD46, CD63, CDC25B, CDC42BPA, CDPF1, CDR2, CDS2, CELSR1,
CERT1, CFLAR, CHD9, CHKA, CHORDC1, CHST11, CLINT1, CLIP2, CLIP4, CLMN, CLU, CNNM1, CNOT11, CNTN1, COL4A3, COL4A4, COL4A5, CORO1C, CP, CPEB2, CPEB4, CPLANE1, CPPED1, CREG1, CREM,
CRY1, CST3, CSTPP1, CTSD, CTSL, CUEDC1, CUX1, CWF19L1, CYP24A1, DAPK1, DDRGK1, DENND4A, DENND5A, DGLUCY, DHRS3, DLG1, DOCK4, DOCK5, DOCK6, DRAM1, DST, DSTYK, DUSP16, DUSP4, EDARADD,
EEIG1, EGFR, EHBP1, EIF4G3, ELL2, EPB41L1, EPHX1, EPS8, ERBIN, ERC2, ESCO1, ESYT2, ETF1, ETFA, ETV6, EXOC2, EXOC6B, EYA4, FBN2, FBXL17, FBXO22, FBXO38, FBXW11, FDFT1, FER,
FGD4, FGD6, FGL1, FHIT, FMNL2, FNBP1, FOSL1, FXYD6-FXYD2, GAB2, GALM, GALNT1, GBE1, GCC2, GCLM, GCNT2, GCNT3, GDF15, GLDC, GLIS3, GLS2, GNB5, GOLGA4, GPR135, GPRC5C, GPX2,
GRB14, H2AC6, H2BC5, HEATR5A, HGSNAT, HIF1A, HIP1, HIPK2, HMOX1, HNRNPLL, HSD17B14, IDI1, IGF2BP2, IGSF1, IKBIP, IMMP2L, INPP5K, IP6K2, IPO9, IRAK2, ITGB5, ITM2C, JARID2, JUP, KANK1,
KDM2B, KDM6A, KIF5B, KLF12, KLHL20, KLHL5, KMT2E, KPNA1, KYAT1, LGALS12, LGALS3BP, LHFPL2, LIMA1, LITAF, LMCD1, LMNA, LMNB2, LNX1, LPIN2, LPP, LRMDA, LRP10, LRP1B, LRRFIP2, LTBP1,
LTBP3, LURAP1L, LUZP1, MACF1, MALT1, MAML2, MAML3, MANBA, MAP1B, MAP2K4, MAP2K5, MAP3K13, MAP4K5, MATN2, MAVS, MBD5, MBNL1, MBNL2, MCU, MDM2, MEAK7, MEF2A, MEGF9, METAP2, METTL16,
MFF, MFGE8, MGLL, MIB1, MICALL1, MINDY3, MKLN1, MLXIP, MMD, MRTFB, MVP, MYO6, MYOF, NAMPT, NAPEPLD, NBEAL1, NEDD4, NFAT5, NFKBIZ, NPAS2, NPEPPS, NPRL3, NR1D2, NR2C1, NR3C1,
NRCAM, NRG1, NTN4, NUAK1, NUMB, OFD1, OPA3, OPHN1, OS9, OSBPL10, OSBPL3, PACS1, PAPPA, PAPSS2, PAQR5, PARD3B, PARD6B, PATJ, PCDH9, PCDHB16, PCMTD1, PCNP, PCSK5, PCSK6, PDLIM1,
PDXK, PELI2, PER2, PGRMC2, PHGDH, PHLPP1, PIP5K1A, PIR, PITPNM2, PKD1L2, PLA2G4A, PLCB1, PLCXD3, PLD3, PLEKHB2, PLEKHH2, PLPP1, PLS3, PNKD, PPM1B, PPM1D, PPP1R12B, PPP1R9A, PPP4R3A, PPP6R2,
PRAG1, PRICKLE2, PROC, PRSS23, PRXL2A, PSME4, PTBP3, PTEN, PTGR1, PTP4A1, PTPRJ, PTPRK, PTPRM, QKI, R3HDM1, R3HDM2, RAB10, RAB21, RAB2B, RAB3B, RALGAPA1, RALGAPA2, RANBP10, RAPH1, RARB,
RASAL2, RBM39, RBM47, RBPMS, RDH10, REEP3, REV3L, RFX7, RHOQ, RIN2, RIOK3, RNF111, RNF115, RNF13, RNF145, RNF19A, ROCK2, RPH3AL, RPS27L, RRM2B, RSPO3, RSRC2, RUSC2, S100A4, S1PR3,
SCD, SEC24A, SEL1L3, SEPTIN10, SERINC5, SERPINE1, SERPINE2, SESTD1, SETBP1, SFTPA2, SH3GL1, SH3KBP1, SIK3, SIPA1L3, SLC25A16, SLC2A6, SLC35F3, SLC38A1, SLC44A1, SLC5A11, SLC5A3, SLC7A11, SLC7A5, SLC7A6, SLC7A7,
SLMAP, SMC6, SMOC1, SMURF1, SNX29, SOCS6, SOX4, SPATA6L, SPATS2L, SPINT2, SPPL2A, SPSB1, SQSTM1, SRGAP1, SRP54, SRPK2, SRPX2, SSH1, SSH2, ST3GAL5, STAT3, STK17A, SYT1, SYTL2, TACC1,
TAOK3, TBC1D4, TBC1D5, TCP11L1, TCTN1, TEAD1, TFDP2, TGFB2, TGOLN2, THSD7A, TIGAR, TIPARP, TM2D1, TM4SF20, TMC5, TMC7, TMCC1, TMCO1, TMEM135, TMEM65, TMPRSS4, TNFAIP1, TNFRSF10A, TNFRSF10B, TNFRSF10D,
TNFSF15, TNPO1, TNRC18, TNS3, TPD52L1, TRIML2, TRIO, TRPC1, TRPC4AP, TSKU, TTC6, TTC7A, TUBD1, TXN2, TXNRD1, UACA, UBE2D2, UBE2H, UBE3C, UBE4B, UGDH, UROS, UTRN, UXS1, VAV3,
VEZT, VPS53, VPS8, VSIR, WDFY2, WDFY3, WDR26, WNK1, WWTR1, XBP1, XIAP, XRN1, YAF2, YAP1, YBX3, ZBTB1, ZBTB20, ZDHHC1, ZFAND3, ZFHX3, ZKSCAN1, ZMAT3, ZNF207, ZNF367, ZNF609

Down-regulated or lower (500):
AATF, ACACA, ACAP2, ACTG1, ACTN4, ADGRA3, AGAP1, AGPAT5, AGR2, AKAP12, AKR1C2, AKR1C3, ALDH3A1, ALMS1, ANAPC11, ANKH, ANP32B, ANTXR1, ANXA2, AOPEP, AP1G1, ARHGAP11B, ARHGAP21, ARID1A, ARID2,
ASH1L, ASPM, ATAD2, ATAD5, ATP5F1B, ATXN7L1, AVPI1, BASP1, BAZ1B, BIRC6, BRCA1, BRD3, BRI3BP, BRIP1, BSG, BTAF1, CAMKMT, CAPNS1, CAPRIN1, CATSPERB, CBR4, CBX5, CCNI, CCT5, CCT7,
CDC42BPB, CDC42SE2, CEACAM6, CEMIP, CEMIP2, CENPF, CENPK, CENPP, CEP290, CEP55, CEP89, CHAF1A, CHD4, CHN1, CKAP5, CLASP2, CLASRP, CLDN2, CLPTM1, CLYBL, CMSS1, COBL, COX5B, COX8A, CPLX2,
CPT1A, CRIM1, CRTC3, CSGALNACT1, CTDSPL2, CTPS2, CYB5B, DARS1, DBF4B, DCAF7, DCBLD2, DDX56, DENND1A, DGKD, DHDDS, DIAPH1, DIS3L, DIS3L2, DLGAP3, DNAJC5, DNAJC7, DOP1B, DSG2, DTL, DYNC1H1,
EEF1B2, EHMT1, EIF2AK2, EIF2S3, EIF3A, EIF3M, EIF4E, EIF4G1, EIF5AL1, ELF2, EML4, ENO1, ENOSF1, EP400, EPRS1, ERBB3, EVA1C, EXT1, EZR, FAF1, FAF2, FAM107B, FANCD2, FANCI, FAT1,
FBXO11, FBXO17, FBXW7, FILIP1, FLNA, FLNB, FNBP4, FOCAD, FOXM1, FTH1, FTL, FUS, G3BP1, GABRB3, GAPDH, GART, GCN1, GDNF, GLG1, GLI2, GMDS, GMPS, GNPDA1, GOLGB1, GPATCH8,
GRAMD1A, GSK3B, HACD2, HADHA, HDGF, HJURP, HM13, HNRNPC, HNRNPD, HNRNPF, HP1BP3, HPGD, HSP90AA1, HSP90AB1, HSP90B1, HSPA5, HSPD1, ICE2, IGF1R, IGF2BP1, IGF2BP3, IGFBP3, IGSF11, INPP4B, IQCB1,
IQGAP1, IRS2, ITGA6, KCMF1, KDELR1, KDM4C, KDM5A, KHDRBS1, KIF13B, KIF18B, KIF4A, KLF5, KMT2A, KNL1, KNTC1, KPNB1, KRT18, KRT7, KRT8, KRT81, LARGE1, LARP1, LASP1, LDHA, LDHB,
LGR4, LIMCH1, LIMD1, LIN9, LMAN1, LOC112694756, LONP2, LPGAT1, LRIF1, LRPPRC, LUC7L, MACROH2A1, MAP3K20, MAP7, MARK3, MCM4, MED13, MED13L, MEIS2, MELK, MGST3, MIA3, MISP, MKI67, MLLT10,
MLLT3, MPG, MPRIP, MRPL13, MRPS27, MTCL2, MTUS1, MUC5AC, MUC5B, MYADM, MYO10, MYO18A, MYO19, MYO1E, MYO5C, MYO9A, NAA25, NAP1L1, NARS2, NCAPD2, NCOA3, NF1, NFATC3, NFIA, NFIB,
NHSL1, NOP58, NPM1, NSD2, NTRK3, NUCKS1, NUFIP2, NUP160, NUP88, PABPC1, PARD3, PARPBP, PAWR, PBX3, PCM1, PCNX4, PDE10A, PDE3A, PDE4B, PDE4D, PDE7B, PDE8A, PDIA4, PDIA6, PDLIM5,
PDSS1, PFN1, PHF14, PHTF2, PKM, PKP4, PLAA, PLCB4, PLD5, PLEKHA7, PLP2, PM20D1, POGZ, POLA1, POLK, POTEF, PPIG, PPP1R10, PPP2R2A, PPP3CA, PPP6R3, PRC1, PRDX1, PRKAR1B, PRKCA,
PRKCSH, PRKDC, PROSER3, PRPF40A, PRR11, PRRC2B, PRRC2C, PSD3, PSMA4, PSMB7, PSMD5, PTMA, PTMS, PTPRA, PUM1, PUM2, PUM3, PUS7, RABGAP1L, RABL6, RACK1, RAD51B, RANBP17, RAP1B, RBBP5,
RBFOX3, RBL1, RBMS1, REPS1, RERE, RHOA, RHOBTB1, RHPN2, RNASE12, RNF149, ROBO1, RPL10A, RPL11, RPL12, RPL13A, RPL15, RPL18, RPL19, RPL23, RPL23A, RPL27A, RPL28, RPL30, RPL35, RPL37A,
RPL38, RPL4, RPL7L1, RPL8, RPLP0, RPLP1, RPLP2, RPN2, RPS11, RPS14, RPS16, RPS17, RPS19, RPS2, RPS21, RPS27A, RPS29, RPS3, RPS4X, RPS5, RPS7, RPS8, RPS9, RPSA, RPTOR,
RRBP1, RRM1, RSBN1L, RTN3, S100A6, SBF2, SCAI, SCARB1, SEC14L1, SEL1L, SEMA4B, SEPTIN6, SEPTIN9, SERPINA2, SET, SETD5, SF3B3, SH3D19, SH3RF2, SHANK2, SIN3A, SKIL, SLC12A2, SLC1A5, SLC22A3,
SLC23A1, SLC25A37, SLC2A13, SMARCC1, SMC1A, SMC3, SMC4, SMYD3, SNRPD2, SNX14, SNX5, SOS1, SPIDR, SPTBN1, SRGAP2, SRRM2, SSR1, SSR2, ST6GAL2, STIL, STIP1, STK32B, STX8, SUCLG2, SUGP2,
SUMF1, SUPT16H, SYNE2, TASOR2, TBC1D14, TBCA, TBL1X, TCF12, TCF7L2, TDRD3, TENT2, TFCP2, THOC2, THSD4, TJP1, TK1, TKT, TLE1, TM4SF4, TMEM51, TMOD3, TMPO, TMSB10, TNRC6A, TNS4,
TOMM20, TOP1, TOP2A, TOP6BL, TP53, TPI1, TPR, TPT1, TPX2, TRAP1, TRIM28, TRPM7, TTC17, TUBA1B, TUBB, UBA2, UBC, UBE2R2, UGGT1, UGGT2, UNC13A, UPF2, URI1, USP32, USP36,
USP7, VCAN, VCL, VCP, VIM, VKORC1L1, VOPP1, VPS13A, VPS13B, VPS72, VTI1A, WDR20, WDR44, WWC1, XRCC5, XRCC6, YWHAB, YWHAE, YWHAQ, ZFR, ZMYM2, ZNF146, ZNF638, ZNRF3, ZRANB3
